Organism: Homo sapiens
Source: Harmonizome dataset LINCS L1000 CMAP CRISPR Knockout Consensus Signatures
Set type: gene perturbation
Association: gene-gene associations by differential expression of gene A following perturbation of gene B
Measurement: gene expression by L1000 assay

Increased expression (249):
RPS4Y1, GAS1, LSM5, MAP7, EIF1AY, FIS1, SSBP2, STAT3, GNA11, EFNB2, HMGB1, HMGB3, SLC26A2, HOXC6, GUCY1B1, APOD, MGP, KDM5D, GPSM2, NNMT, RNASE1, LRIG1, CHRDL1, PDGFRL, FADS1,
MFAP4, LGR5, SFRP1, SC5D, MYB, ELN, DEGS1, SELENOP, RGS5, OLFM4, NPY, COMP, GAS6, CD9, PTPRD, NAT1, ZBTB16, IGFBP5, AFF1, KIF20A, STEAP1, RAPGEF5, ELK3, PAPSS1, DPYSL2,
AGPAT5, PDLIM3, ENPP2, ARHGAP29, LDOC1, COL4A5, PDGFRA, IL13RA2, THAP11, DHCR24, KANK2, MAOA, ALCAM, TMEM47, KHDRBS3, SKP2, RAPSN, RAB40B, ERG, ZSCAN18, PLA2G2A, PLAT, SEPTIN10, SQLE, SGMS1,
PXDN, FAM3C, MEF2C, TPPP3, ADGRG6, FRZB, SUB1, G0S2, MICU2, SVIL, CXCL14, SLIT2, ARMCX1, ASPN, MYO5C, LOXL1, GUCY1A1, FUT8, KLK6, ADGRA3, HNRNPH2, UAP1, BMI1, SNX7, SFRP4,
RUFY3, COL14A1, LAMC1, BCAT2, CTSZ, ZNF22, PCK1, EPHA3, CPM, CILP, INSIG1, PLSCR4, GEM, SRPX, CLIC5, DLGAP5, SLC24A3, SERINC5, CRY1, PRUNE2, DPT, TPSAB1, EFEMP1, ARMCX2, FABP1,
ENPP4, SLC7A8, AGR2, NSD2, CPB1, RPA1, ATF1, NINJ2, TACC2, IFT57, CDCA4, USP7, DPYD, METRN, CASP10, HMGCS1, DESI1, ADGRF5, ADCY9, CAV1, PHACTR2, COQ8A, TBC1D12, KCTD12, SUCO,
EMILIN1, ACAT1, ATMIN, DDR2, NUDT9, CCL21, RPS6KA5, TXNIP, FBXL5, RTN1, DES, PLTP, HGSNAT, TCF4, PBX3, CLGN, PEX3, PRKAR2B, CCL19, LPAR1, ST6GAL1, PRKCB, AMD1, NCAPD3, HSD17B4,
NIPSNAP2, TNNI2, EPHB2, MMRN1, TARDBP, CCNF, SMC4, SOD3, POLE2, NAA15, GPX3, NECTIN3, BARD1, DDX3Y, NFIC, JPT2, UFL1, SYNE1, SEPHS1, CEP350, VRK1, NOVA1, REEP1, ZNF423, FBXO3,
CTSK, VWA1, CDS1, IL1R1, AKR1C3, MSANTD2, NPM3, DPY19L4, RAD21, DDX39A, STARD13, PCF11, H1-0, TNC, MEAF6, RBX1, ADAM9, ITGA4, HADHA, TSPAN13, HOXC10, PPA2, C1QB, USP32P2, SPARCL1,
PTP4A3, REG3A, COQ2, KRAS, ELAC2, FBLN1, SCUBE2, CALCA, UBR7, CRLF1, FASN, PRKDC, TOP2A, AZF1, PFDN4, TRMT112, ANP32E, CTR9, CKS2, FUT1, USP48, C6, TRAPPC4, CCP110

Decreased expression (250):
S100A7 XIC DNAJA3 ATF3 GABRP LTF CA2 CSTA DSP KRT7 S100P MARCKSL1 HSPA6 IL1RN IKBKE HEY1 PRAME PSMD4 HERPUD1 GPI S100A9 CD52 PAN2 KYNU CXCL8
CX3CR1 WARS1 SERPINA1 ADM HSPA1A SPRR1B CDKN1A TESC KRT5 TACSTD2 S100A2 DDIT3 TNFSF10 KRT6A KRT14 APOBEC3A ALAS2 KRT17 RASGRP1 MVP LY6D SERPINB2 SLC4A1 S100A10 RFC2
MX2 ITK LINC00623 NQO1 CHAC1 STK10 BCL2A1 SLC2A1 TUBB2A PLK1 PSAP HOPX LCK SAT1 OAS2 TUBB2B S100A8 SLPI ZYX S100A12 MAL AQP3 SERPINB5 INHBB MUC5AC
NEBL LCP1 PDZK1IP1 PFKP HSPB1 GNLY TNIP1 LYPD3 KRT1 CAMK2N1 SPRR3 L1CAM RIN3 KRT13 COMT IFIT1 ID3 RNASET2 SPRR1A TAGLN2 HMOX1 CLEC2D PI3 ANXA10 TSC22D1
PIK3CD CD59 BAMBI PLIN2 IFI44L POLDIP2 FBXO11 KLF6 RGS13 ATOX1 C1orf56 SLC6A14 IL2RB GPM6B ATF4 HPGD DUSP2 FOXG1 DKK1 F5 TFRC HBD HS2ST1 RSL1D1 ALDH5A1
SAMD9 OPHN1 CCN3 RNF128 TCIRG1 KRT16 BSG RGS20 HOXB7 PEG3 SH3GL2 POLR2I CAPN3 GM2A MUC5B PITX1 PLP1 STAT6 SFN TCTA VDAC2 FOSL1 USP18 ABLIM1 CD19
GCH1 FXYD3 P4HA2 LRRN3 MT1F GYPC EIF5A CHST7 RAB29 MAP3K7CL GUCY2C IL32 SMAD3 MLPH FTH1 TNFAIP2 MT2A CTTN ZNF185 CST1 MMP7 CA12 SPRR2B DHRS2 TRIM29
PMP2 CCR7 ASS1 CNN2 DKK3 MBOAT7 PAX5 OAS1 ADGRE5 SLC15A2 SPR EIF2S3 USP15 TCN1 AHSP PPP1R15A MT1G RELB PRF1 B4GALT4 KRT6B SDC4 ABHD11 TRAF1 CCL5
PPFIBP2 SHFL FLNA LASP1 DTNA TP63 MS4A1 PIGP GDI2 SH3GLB1 MICAL2 ACTA2 CHI3L2 CDC37 RAB8B POU4F1 INAVA MT1H SEMA5A SP140 UXT ANXA2P2 PSCA IFI6 PKD1P1
ISG15 ASNS NCALD MXI1 BRINP3 AIM2 VNN2 NEU1 FKBP11 NFATC3 INSM1 PPBP GNA13 MAGEA3 RALB CITED2 LGI1 CAPNS1 SCEL BTN3A3 CSNK2B CXCL5 KCNJ16 GOLGA8A SULT1C2

Gene set: DGKK
diacylglycerol kinase, kappa. The protein encoded by this gene is an enzyme that phosphorylates diacylglycerol, converting it to phosphatidic acid. The encoded protein is a membrane protein and is inhibited by hydrogen peroxide. Variations in this gene have been associated with hypospadias. [provided by RefSeq, Mar 2011] (NCBI Entrez Gene Database, 139189)
Link: https://ncbi.nlm.nih.gov/gene/139189
